CRCGN010_HEPG2_24H:N04
Homo sapiens, Harmonizome dataset Carcinogenome Chemical Perturbation Carcinogenicity Signatures

dimethylnitrosamine 4.98 um perturbation at 24 h in HEPG2 (Carcinogenome)

Set type: small molecule perturbation
Association: gene-small molecule perturbation associations by differential expression of gene following small molecule perturbation
Measurement: gene expression by L1000 assay

Increased expression (1000):
WDR7, DFFB, SYNGR3, OXCT1, E2F2, CSK, ANO10, NMU, TBC1D10C, P4HTM, PRAF2, TESK1, GSTZ1, BACE2, GPC1, CNKSR2, TREM1, SGCB, PRICKLE3, F8A2, SLITRK2, TAC4, VPS28, INSL6, NUDT18,
GAA, MAGEB3, DGKB, CAMK4, IL12A, SPATA31C1, SOX30, LCOR, PACS1, ADAMTS20, CASS4, CFAP43, SATB1, MCUR1, NOX3, HTR2C, TEF, ADCY10, MBOAT7, IMPG1, PPP4R3B, PAPOLB, LPAR2, SLC25A30, USH2A,
TEX12, RAD21L1, MLNR, ZNF440, TAS2R13, IFNA8, NDST3, KCNV2, RFX3, RAVER2, MSH4, CCNA1, GP6, ACOXL, HOXD12, TBR1, ST8SIA2, PPIAL4H, PCDHGA11, SPATA17, LINC02854, TLL1, ANKS1B, HOXA1, ZNF80,
GPR12, GPR85, LINS1, CLDN14, CBR1, ADGB, MROH9, OR2J2, ATXN3L, RPE65, RNF32, PRAMEF13, ZNF157, SPI1, SPACA1, AGBL3, PBOV1, GNAT3, PEX12, SCN1A, TCEANC2, NRDE2, CCDC144A, KCND1, TAF7L,
WDR25, PPEF2, CPLX2, PPARGC1B, FBXO24, LBX1, ZNF674, ZBTB7C, CRYBA1, SCRN3, ST8SIA3, CFAP46, MAMLD1, CAPN1, NHLH1, THNSL1, PDE6C, BIRC2, GNG13, ELOA2, HIC1, AMELX, KLF8, CCNF, S100A5,
PF4V1, OR3A2, SNAI1, GABRA3, IL26, BMP10, ZNF254, FCHO1, TRPC5, CABP5, FRMPD4, CDY1, CCT8L2, CCDC82, RFPL1, CA10, GCM2, SPINT4, ASCL2, MAGEB4, MTRF1L, HSPA1A, ANP32D, AGAP2, B4GALNT1,
NDUFAF5, LPA, MCF2L2, SIRT4, PTTG2, CDH8, OCM2, THAP9, IFNA1, H2AP, KDM4D, PLA2R1, ZBTB6, POU6F2, MAGIX, PRKN, NPHP1, SPO11, ASIC3, NEUROG2, LMTK2, SPICE1, PLEKHA2, BSN, PURG,
COL4A1, ZNF407, SLC25A31, GALR2, ZNF391, CCL1, HOXB8, GUCA1B, OR2F2, HTR1D, CHRNA6, PCDHB8, NEUROD4, FAM13C, ZNF442, TLX2, DRD1, CDH20, ANKRD7, CFAP68, DGKE, UBQLN3, GPR68, C2CD2L, CORT,
PSORS1C1, GRK4, KIAA0408, ZNF804A, MMP25, CILK1, TRPC7, ZIC4, IKZF3, MAP1S, FGF8, TBCEL, SLC12A5, SYCP1, CCDC177, SLC28A2, CNTN5, PRDM9, HCN4, AP4E1, KRTAP5-3, NPDC1, TLL2, GABRR1, VHL,
TAS2R9, ADGRE3, DDX4, POU1F1, LIMD2, GHSR, QPCTL, POU4F3, GALR1, CCDC121, CRYBA4, VPS50, FOXL1, FAM135A, CHRNB4, DOT1L, SLC5A12, FOXE3, HPCAL4, SLC2A11, FRRS1L, LOXL1, ACTL6B, SCRT1, MYT1L,
CTAGE1, CINP, GRIK4, GSC2, ANKRD37, ZNF234, EPHA5, OR1A2, BMP8B, SLC16A8, UCN, IL19, BRF2, SUV39H2, GOLGA6B, TSSK1B, KNL1, HS3ST3B1, KRTAP9-9, SRY, PCDHA2, FOXD3, DIAPH3, OTUD7B, OR2W1,
SH3GL2, OR3A1, CPLANE1, NKX6-1, KMT2D, ADRA1B, POU3F4, IGFBP3, FAIM, LYRM9, TTC21B, PITPNM3, GFM1, PMAIP1, RGL4, EDDM3A, WNT3, CYP2C19, ABHD6, MTNR1A, OR2J3, PRDM8, NDUFAF7, GCM1, SRD5A3,
NSUN7, MOG, BET1L, ANO1, CNTN6, BTC, LFNG, TEX14, DYRK3, MAN2B1, RASSF8, HOXA2, TIGD6, BTG4, PKD2L2, FOXD2, VN1R1, TCP11, SLC5A2, FEZF2, ZBTB33, IFNA5, TRMT9B, TREH, SSTR1,
ZNF492, MAGEB1, TANC2, FAM204A, RTL8A, TNP2, LRRC3, BRINP3, CDH9, OR2B2, BMP15, BTBD8, NMBR, PDE6H, B3GALT5, KLRC4, PPP4R4, LGALS13, ZBTB3, ADAMTS13, POU4F2, RIT2, GJA9, PHF14, B3GALT1,
PCDH11X, ZNF226, ATP1B4, NPBWR2, DNMT3L, DRD3, SLC26A1, POU3F3, MORC1, AIPL1, CEP97, LDHAL6B, SH2D3C, CMKLR2, FSCN2, IFNA2, PLPPR1, H2BC17, PLSCR2, HRH4, H2BC21, XCR1, RFX4, KIF26B, OR1D4,
GNGT1, CBL, KRT36, ENTREP2, NPVF, EXOC6B, RBMXL2, GLRA3, H4C7, CYSLTR1, CNTNAP3B, AJAP1, SLC9A3, IL5RA, GPR173, PGK2, PDHA2, AFAP1, SPATA6L, NCAN, PDE5A, SQOR, ZNF550, ABCD1, ZXDB,
IRGC, TKTL1, NT5M, TRIM49B, DCX, H2BC15, ZNF81, IBSP, ZSCAN2, KCND2, OR7A10, RAB40A, CELSR3, TSBP1, GK2, COL6A1, DNM1, EPHA3, NACA2, OR7C2, GPR135, DHX29, DRD5, GP5, HDGFL3,
DOC2A, PPP1R2C, ZNF221, SP140, AANAT, ADRA1A, FIP1L1, CCDC70, GAD2, CYLC2, KRTAP2-3, SPATA1, MGAM2, PPP1R13B, GRIN2B, HID1, MC3R, CLEC4M, STMN3, IKZF2, GABRA5, RUNX2, GNRH1, SOX21, DGKQ,
NKX2-8, GARRE1, PCDHGA9, SNTG2, NHLH2, KCNE1, ZNF471, GRIK3, SLC35B1, KCNJ10, RNF17, UNC93A, OPN1SW, TMEM242, CDKL5, HSFX2, CCR3, GABRA6, NHERF2, SOX2, GLP2R, ATXN7L1, COL19A1, LOC100996750, CCT6B,
CDKL3, TAS2R16, GUCY2F, PAX7, ATP2B3, LIPC, SOX14, DNAJC6, ZBTB5, PRH1-TAS2R14, ZNF362, LRRTM2, SHH, MEF2B, FZD8, SEPTIN4, DNAJB2, SLC5A4, AKAP5, GUCA1ANB-GUCA1A, TRAIP, TMEM223, C5AR2, CAPN11, RUNX1,
PPP1R3A, MOBP, OR11A1, ZNF780B, MAGEC1, DOCK5, CHRM2, ASB4, PRMT8, SYNJ1, FKRP, DOK1, COLEC10, GPR50, TRANK1, SSX1, BRDT, SLC2A4, S100G, ZNF613, GIPR, GNAI1, BMP8A, TSSK2, PDE6A,
ZNF460, SOX1, PAPOLG, SPRED2, TACR3, TAS2R7, PPARA, KCNA10, HCRTR1, GPR19, GLRA1, IL13, SIX6, ZNF660-ZNF197, DIRAS2, AIG1, ACAN, CASP2, OLFML2B, KCNA4, ATP6V1G2, MTMR7, QSER1, S1PR5, MROH7,
GPR6, LGSN, OR1A1, FAAP24, MYO3A, DNMT3A, MYCL, MYH15, SLC35F5, FN3K, BUB1B-PAK6, PTGS2, LRP1B, FUT9, AKAP6, PDE10A, OMP, RXFP3, ELAC1, SP4, ANKRD40CL, MPIG6B, GRM3, GRM6, ADGRB3,
ANTXR1, VENTX, OR7E24, MAP7, ZNF343, RCN3, SCN11A, EMC10, GCNT4, ZNF214, HTR1B, PTK2B, NTN1, MPL, BACE1, CRHR2, TEX13A, KCNK13, MAGEC3, KRT35, NXPH4, PYY, CYP3A43, APOL5, MBTD1,
H2BC11, CRISP1, ASIC4, ARHGAP11A, DUSP9, EIF5A2, LOC100996709, MRLN, ABHD8, KRT83, FAM184A, BNC1, CHN1, MC5R, MTM1, TAS2R3, ADRA1D, LPAR4, PMP2, UBQLN2, DLK2, STON1-GTF2A1L, CEP104, OR1G1, ULBP1,
GPR75, GSG1, HAND2, SPTLC2, PDE12, A4GNT, IL17F, FAABTP, RSPH10B2, RAD51B, CHRNA4, CNKSR3, RND2, SEC14L4, ICAM5, P2RX3, PHF24, KLK15, EXO5, BMP1, TRPC3, ADCYAP1, ADRA2C, BRSK2, B3GALT2,
FGF22, TBC1D19, PCDHA3, PAQR5, CHRNB3, PCDHA9, AKAP3, DNAJC28, HOXD3, ARHGAP28, OR10H2, EGR4, PAX4, EFNA2, CAMTA2, CD1D, PLEKHH3, PTGIR, BCL7B, WRNIP1, DYRK1B, CLCA1, TPSG1, EMX1, TEP1,
SPAM1, CLEC2D, GRIN2D, GNRHR, IRAK4, PEX5L, SYN3, TTC22, TMEM121, ROS1, OR2S2, EPHB1, KIF24, ZXDA, BBS7, NTN3, PAGE1, FCN2, SYN1, RELB, LATS1, UGT8, ATP8B3, NSDHL, AMH,
CRISP2, SLC8B1, ABCD2, CCNK, GABRQ, ADAM29, SHCBP1L, CDK5R2, CDX4, TAAR5, NAA10, PREX2, AKAP8L, ZNF507, TAS2R8, ZNF749, GPX5, MTMR1, PEDS1, ZNF225, OR12D3, MC2R, ROM1, KCNJ14, TMEM187,
UCP3, IL9, PLSCR1, PHKG2, HES2, TRPM6, SPAST, ZNF286A, PYGO1, KRT37, KIR3DL1, SPACA9, SLC8A2, FAM90A1, FAM120C, CAMKV, GNAO1, MCF2, PRSS50, GPR25, RPL10L, PRKCE, FGF16, PIWIL1, ADRB1,
MSTN, CATSPERG, IFNW1, MINAR1, CRX, ZNF480, ARL4C, MMP17, IFT54, TXK, ZNF675, COLQ, GJD3, FBXO41, FPGT-TNNI3K, DNAH17, GRIK5, PORCN, DNAAF8, LRIT1, VDR, CDC14A, MAGEA9B, TRPM1, HTR7,
RGPD1, UGT2A1, LCN2, COL8A1, GPR176, CCR8, ABHD4, KCNJ13, PLPPR4, OPRM1, COL5A2, TAS2R10, NCR1, HTR3B, LAMB4, GJA3, MAGEA11, GTPBP10, PPFIA1, ANKRD34C, NEU2, LCT, GRIN2C, BCO1, PGBD5,
KLRC3, DLGAP2, HOXA10, MTMR10, POU6F1, STMN4, DEFB126, AGBL2, TAS2R4, USP29, PARD6B, MTNAP1, SEMA3D, ADAMTS6, SGCA, CD72, GPR45, FSHR, PACC1, OR7A17, JPH3, VSX1, TP73, LRFN3, ZNF585B,
OR2H1, CCDC181, OPRK1, KRTAP1-3, CRH, CACNA2D3, PRKX, DCAF13, FKBP14, ADAM18, PDYN, ARMCX5-GPRASP2, NR2E3, RALGPS1, VAX2, CLCN4, TBC1D30, SOCS4, VGLL1, HCN2, EDDM3B, PRDM16, H3-4, FAM149B1, BBS10,
DCAF17, IKBKG, GRM1, PIWIL2, DRD4, PBLD, RNF113A, DAZL, CALCR, SYT1, ACTR8, FOXH1, EHMT1, ACTL7B, MEST, FGF7, HSPA1L, BEST2, F13B, NPY4R2, RNF208, KCNH6, MYH13, CCL24, NTSR2,
ACR, DUSP4, KCNB2, ZNG1A, S100A2, CRB1, VPS53, THPO, FFAR3, SPMAP2, CENPQ, IDH3G, EDN1, SCN8A, CNGB1, MSRA, TULP1, ZPBP, DUSP28, CHRNE, PRKCQ, HTR6, WDR62, THY1, PDE7B,
ZNF493, TNFRSF8, RFNG, OR10J1, ASIC1, FGF20, TMEM143, P2RY4, DCC, P2RY10, TAC3, PRAMEF12, TRIM66, MUC1, TDRKH, STOML1, ARID4B, OPRL1, TRHR, CEP152, GSTA3, CBARP, DCAF1, TRIM52, DMTF1,
ZNF75D, MCHR1, AMBN, DCTN2, ADAM30, MLLT1, IFNA6, FGF12, TMEM132A, TUBA8, FRS3, MTERF3, SNTG1, OPCML, PDZD7, DDX25, HNF4G, STRADA, JAK3, PDE11A, DDX10, GJB5, SAP30L, USP53, SPATA31A3,
CYP2F1, CFAP73, GNAT1, PPP3CC, SVEP1, H2BC3, SORBS3, SRGAP2, LRCH1, KCNH1, PAX9, CRYGB, NPY2R, UST, ZBTB39, ADAMTS8, KMT2B, CHD6, COPZ2, OR10C1, GJA5, MKRN3, LILRB1, HOXA7, PPFIA4,
RASL10A, PLAAT1, DOP1B, GABPA, TRPC6, TICAM1, NMUR1, CHRNA10, CYP46A1, GRM7, TAPT1, ADAM7, RTL8C, NAA11, PRELID3A, HHLA2, MRM1, WNT8B, BICDL1, MAGEL2, CPT1A, POM121, DDI2, SCRG1, ZNF821

Decreased expression (729):
ARID5B, ZDHHC6, RPIA, TSEN2, HACD3, ITFG1, STUB1, DSG2, TM9SF3, HERPUD1, PKIG, GTPBP8, PECR, CASP3, LAP3, CDC25B, NUP85, ZW10, RPN1, HEATR1, FOXO4, MAPK13, SLC7A5, CCDC86, COG4,
AKR7A2, MYC, ISOC1, FIS1, LSM6, TIMM9, CD320, FASTKD5, TBC1D4, LBR, ZMIZ1, DFFA, STK25, LDHD, TM9SF2, PCBD1, LOC124907782, PMM2, ADI1, BLCAP, PCCB, STAT1, HAT1, NVL, CHMP4B,
DNAJA3, PSMG1, CDC20, USP6NL, PCNA, HSD17B10, BLMH, SLC5A6, HYOU1, ADSL, KDM3A, ABL1, ETFB, RPS4Y1, CCND3, TRIB3, CCNB2, MVP, TATDN2, TNIP1, CKS1B, AZGP1, COG7, LGMN, NUCKS1,
GLOD4, TCFL5, MICU2, YTHDF1, TMEM50A, SNRNP25, METTL9, COQ9, CCNB1, AKAP12, STMN1, TRAPPC4, PIEZO2, MPHOSPH6, DHRS7, TNFRSF21, ABCF3, GTF3C1, TRIOBP, BUB1B, DNMT1, POLR3E, DTYMK, PSME2, HSD17B11,
CENPU, PDF, ITGB1BP1, CCL20, SNX7, YME1L1, RBCK1, UBA6, CRYZ, APMAP, ENOPH1, WDR12, NUP93, TOP2A, XRCC6, GDF15, HMGXB4, GPX3, HMG20B, CTBP1, NCAPG2, GALE, EXOSC8, ZNF562, FBXL12,
EPB41L2, FAT1, TRAPPC3, FABP5, SNX6, PUF60, SLC4A2, EDEM1, ATP1B1, LPGAT1, DHX15, EXOSC10, HDAC1, SCRIB, UBE3C, ANAPC1, CARS2, BZW1, TOR1A, PSMF1, TIMM10B, PYROXD1, MCM3, DUSP6, MACF1,
TUBB6, NAE1, SAE1, ILF2, RNASE6, FUT1, SYNE2, TES, THAP11, NAP1L4, IDH1, TRAP1, CD58, UFM1, M6PR, CKLF-CMTM1, RNPS1, SAMM50, RPS6KA1, THUMPD1, SUCLA2, ACTR10, TESC, CASC3, RAI14,
SLF2, WDR18, DNM1L, PDZD2, PSMA3, CELF2, TMX1, TWF2, SNTB2, CRELD2, WDR6, SPG7, GMFB, CTSH, TMED10, SNX5, VRK2, MEA1, KIF14, PLOD3, GABPB1, EMC8, DNAJC7, PTK2, CHMP1A,
GCSH, GABARAPL2, RHEB, MRGBP, POMP, DENND5A, EIF4ENIF1, PDIA4, SRRD, BTBD3, CDK1, YBX3, DENND10, MRPS7, CNDP2, ENTPD6, TNPO1, DCPS, GMNN, CPNE3, DEAF1, A2M, NCAPD3, TRIB1, SKIC2,
BST2, MTHFD1, RAB7A, MED28, TUFM, NUP205, TMEM106C, NISCH, KEAP1, LAS1L, CCNA2, PMPCA, ESYT1, ALG5, RALA, GUSB, CPSF4, MSANTD2, LDAF1, GBE1, MLPH, TPST2, KIF5B, CIAO2B, NUDC,
ZWINT, NUP62, ST13, SNRPD3, TGFBR3, NCK1, SQSTM1, RPE, SLC39A1, MTHFSD, BNC2, TOE1, GFPT1, APRT, SUCO, CLCC1, UCHL3, UBE2C, CHAC1, RBM6, CANX, NSMCE4A, STX4, SDHB, CTSA,
ZFP36, PTCD3, ATP1A4, MCAT, PSMD2, USP14, RBBP4, YARS2, LSR, PAM16, DAPL1, HDAC2, MYDGF, EIF3B, TSPAN8, TMEM248, GNA11, ATAD2, APH1A, TOPBP1, UQCR10, SRPK1, CTSG, AKAP8, S100P,
TMEM109, OSBPL9, ABCE1, LYPLA1, CSNK2A2, PACSIN2, MRPL48, ACADVL, VEGFA, VTA1, CDC42SE1, ECHS1, PSMB9, MBTPS1, HP1BP3, WEE1, FEN1, NME4, CXCL14, WASF3, ARGLU1, TRIP6, TTC38, PRPSAP1, MLEC,
MCFD2, PHKB, DUS1L, LOC128031832, TCERG1, TBC1D31, RAB22A, GATC, PLEKHA5, RAB5B, HSPD1, B4GALT3, FAR2, ALOX15B, EMG1, CUL4A, TRIM13, MAD2L1, PTPN3, C1QA, AGAP1, RYK, IRF9, EIF3CL, CEBPB,
SPRY2, SRSF10, TCEAL4, GLRX, AURKA, MGAT4B, ANXA4, BABAM1, CCT5, TCEAL9, IL32, ZDHHC7, TOMM40, SEC23B, DYNC1LI2, VAT1, SPTBN1, CDC16, PRSS23, ELAVL1, NTAN1, CFDP1, CCN5, PRKAR1A, NAGPA,
ATMIN, PSMD7, NOC3L, WDR77, SOBP, DNAJA2, UGDH, CNOT7, HIF1A, DEXI, RFC3, LYRM4, G3BP1, TSKU, MPDU1, CBFB, TOMM22, BYSL, LPP, RNASE7, ASXL2, ATP9A, COLGALT1, ATP11B, LXN,
TMEM164, PTPN12, DDX3Y, DNAJB1, VASP, KHDRBS3, CLIC4, GLRX2, SEC14L2, ASPM, KHDC4, USP13, C5, NPLOC4, PSMD13, OBI1, POLR3K, CH25H, MPST, POLR2F, SCCPDH, PRPF19, PIH1D1, GLRX3, ZNF274,
MGLL, GTF2H4, TM2D1, MTPAP, IARS2, CHORDC1, ASCC3, ERH, GALNT11, TOMM34, TBC1D8, SRSF7, BNIP3L, RAB21, PDLIM1, NRDC, CCT7, FKBP1C, STOML2, COPG1, PNKP, LMAN2L, MRTO4, XPO4, PDIA6,
STK26, ZNF106, UCHL5, IQGAP1, MRPL12, CD3D, ABLIM1, GAREM1, NBPF19, TNFRSF14, PCK2, MAP4K4, NFKBIA, INPP1, UCKL1, MRPL57, PUM3, ANKRD10, TIMM17B, OGFOD1, TRPV2, MRPS16, MANSC1, LRRC42, ANXA7,
PRKDC, TIMM23, NAV2, RIC8A, PEG10, AK6, APOC1, EXOSC4, HLA-G, SPDL1, CTR9, SYPL1, GTF2A2, CTSW, SERTAD3, SETD5, ETV5, HDAC3, SYNGR2, PEF1, PDZD8, HSPE1, GBA1, STBD1, GALNS,
LONP1, ALDH9A1, RNFT1-DT, PWWP3A, HMGCS1, ESF1, MRPL42, CCT6A, BIN2, TCTN1, LSM4, ACOX1, RFC2, TACC2, GTF3A, RRM1, TLCD3A, ICAM2, SLC52A2, CSE1L, BPNT1, SUPT16H, TIMM22, TFRC, TNFAIP8,
CAPRIN2, COPS5, LAMTOR5, HLA-E, FOXK2, PTPN1, UAP1, PPP4C, NOP56, CMC2, DPT, FBXO7, HSPA14, PCDHB16, HSPA4L, PHB1, NELFB, DPYSL2, AP1G1, SNRNP40, B4GAT1, GAR1, PDSS1, TGOLN2, WSB2,
DHCR24, RBM14-RBM4, ITGAM, HSPA5, TSPAN6, DYNC1I2, MYCBP2, DES, TOB2, KDM1A, TMEM126B, ZBTB38, PIK3C2B, PFDN2, VAPB, ALG6, VKORC1, HEATR3, NECAP2, TMED5, SNAP29, NIT1, NDC1, TTC27, LUC7L2,
CDK5RAP1, AKR7A3, TFCP2, MED21, ID2, EGR3, PAK1IP1, RTCB, RBM39, TMCC1, RBM15B, PALMD, MAT2A, TRIB2, MEAF6, GID8, NELFCD, CD151, SORD, KMT5B, NPM3, NHP2, SMC6, KARS1, MKKS,
NXT1, POLR1A, INTS13, GDE1, MUL1, PSMD8, UQCRQ, NCAPD2, SDC2, MREG, NOP2, POLR2H, DCAF6, UGCG, FAM168B, CDC50B, CORO1A, CXCL9, PSMB8, IFT88, BMS1, CADPS2, MBOAT2, ATP7B, PPT2,
CBY1, GRPEL1, CPSF6, MRPS10, HEXB, ERO1A, ITPA, MPHOSPH8, PBX3, ARG2, FILIP1L, MAVS, SEC61A1, ALDH1A1, TOMM6, NUTF2, MINDY1, SPON2, PLCB3, ZNF133, OIP5, GOLT1B, NBPF10, POLD1, GINS2,
CNPY3, TRAPPC2L, OGFRL1, SNRPB, GPRC5A, DCTPP1, TXN2, GATB, PIEZO1, GADD45A, PSMD14, SLC25A36, PYGB, IPO4, EMP2, LAMB3, PSPC1, SETD6, RFC5, ZNRF2, C2CD5, CNOT1, HSPA9, CERS6, ECI2,
MRPL9, ST6GALNAC2, DDRGK1, PLCXD1, ATG101, SDAD1, KIF13B, MSRB1, SLC7A11, H2AX, DDX47, S100A9, SFTPC, RGS5, CAPZB, SPCS2, LAMA2, IRS2, EEF1E1, PLCB4, GNAI2, CYB5A, CEACAM1, H1-0, NELFE,
ESRP2, VLDLR, DCTN5, MICALL1, POLR2E, SRSF3, GTPBP6, PSMD3, RNF114, G3BP2, NUP155, FKBP1A, SOD3, RFC4, CIRBP, GINS1, CCT4, CTNNB1, TALDO1, PDXDC1, TOP1, PLOD1, HPCAL1, CORO1C, NFATC2IP,
PUS7, SMC3, MAP3K4, UGP2
